APOBEC3C
Homo sapiens, Harmonizome dataset CM4AI KOLF21J CRISPRi Gene Perturbation Atlas

apolipoprotein B mRNA editing enzyme, catalytic polypeptide-like 3C. This gene is a member of the cytidine deaminase gene family. It is one of seven related genes or pseudogenes found in a cluster thought to result from gene duplication, on chromosome 22. Members of the cluster encode proteins that are structurally and functionally related to the C to U RNA-editing cytidine deaminase APOBEC1. It is thought that the proteins may be RNA editing enzymes and have roles in growth or cell cycle control. [provided by RefSeq, Jul 2008] (NCBI Entrez Gene Database, 27350)

Set type: gene perturbation
Association: gene-gene perturbation associations by differential expression of gene A following perturbation of gene B
Measurement: gene expression by RNA-seq

Increased expression (242):
LY86, MBLAC1, HGD, RIMBP2, APLN, VSTM2L, PLCH2, RSPO3, SLC30A4, DIRAS3, SHCBP1L, GPR22, SLC35G6, SLC35G5, SELPLG, FGD2, SCG2, LIPN, SPAM1, PRELP, BTC, AKR1C2, MGAM2, OR2A42, GLUD2,
TAL2, GIMAP4, CRYGA, OXT, SLC37A2, MYO16, MYO1G, GALR3, CPLX3, HMX3, C2orf78, GSTT2, CHRNB2, GNRHR, NPIPA3, KCNRG, BRINP3, SFTPB, PTGER2, PTGER4, GMFG, CRH, CRX, FABP12, GPR37L1,
TMEM121, STK31, CPNE8-AS1, YIPF7, ADGRG7, SIM1, SPRR2G, PKD2L1, MIOX, GC, XKR3, ZNF446, TSPAN1, GATA2, UNC93A, C3AR1, H3C3, ARMH2, STPG3, CFAP107, H2AC1, CPLANE2, H3-5, SLC7A13, SELE,
HAO2, GBP6, KL, CSAG3, AGT, DAO, CFAP99, ZFP28, MAP1LC3C, RHOXF2, PCDHA5, PCDHA7, ISM2, RGS9BP, KLHL35, PTP4A1, TLR6, SDR16C5, NPIPB8, OR2D2, STARD6, BLNK, PLB1, S100G, KCNT1,
PDE1B, LEF1, GDF10, CD5, LAMP5, APOH, RPA4, FNDC1, MRLN, NLRC3, MAMDC4, CRYBB3, CPSF4L, PAGE4, OR2F1, MBOAT4, MORC1, GNG8, GLOD5, VCAM1, NPAS4, MMP3, POTEJ, ACKR1, AZIN2,
OR13A1, ZMYND10, ZMYND12, DHH, PPP1R14D, POTEI, C1orf105, KCNA5, CASQ2, CPN2, LAMB4, WNT10B, PCDH20, SMPD1, GOLGA8J, CFAP126, QRFP, SEL1L2, SLC22A24, PCDHA11, KLK5, ASTL, MESP1, ARL13A, TPPP3,
SIGLEC15, PRSS33, IP6K3, EIF4E1B, SLC38A11, STOML3, LKAAEAR1, RNASE6, KIF12, NLRP9, PSTPIP1, IRX4, CYP4A22, FAM161B, SGCG, ICAM4, PCDHGA12, MMP12, SPINT4, LOC105378220, AMDHD1, OR5A1, TMEM45B, HIGD1B, C16orf54,
FXYD2, PRCD, HIC1, BTN3A2, BTBD18, ITGA5, FEN1, STEAP3, HSD17B2, KLHDC8A, CD164L2, KCNJ13, OR6A2, TTLL9, EFEMP2, RAMP3, TP53INP2, EIF3A, SHLD2, ALPL, MPHOSPH10, WNK4, KCNMB2, TEX261, MAPRE1,
CCT3, GRK4, PEX5L, TAF1D, MAN2B1, ZNF570, CDC42BPB, ZNF281, ZNF804A, CERS3, KLF4, STMN2, CYB5R1, TNFSF4, NXF1, PKN2, KRI1, NUDCD3, APOBEC3D, CIAO2B, PTPRA, TNN, DMP1, SLC35E3, FDXR,
SLC25A40, AP4M1, RIMS2, RAB5IF, CKMT1A, ZNF461, SENP1, FYTTD1, MOSMO, CD83, CALCB, IFT80, ARHGAP44, SH2B1, DNAJC5, PRELID2, ZNF354C

Decreased expression (104):
CD8B, KIRREL2, FGF23, TP73, AIFM3, KCNJ2, BMP8A, SLC23A3, COL11A2, NUDT19, VMAC, ZNF343, ADAT3, PRDM1, MAFA, ACTB, ACAN, NTRK2, DCLK3, CPED1, CFAP157, C2orf72, ACSL6, ADAP1, MSMP,
ALDH3A1, IL1R1, RUNX3, AGAP2, ZNF575, LY6L, MUC19, IRF7, LEKR1, TEX12, RENBP, AZU1, SCN4A, NGF, CCDC77, DTX3L, ENO3, ZNF684, LIPG, ADGRF3, ADPRHL1, FGFR3, GET4, MKNK2, NRBP2,
PARP9, CRHR2, TMEM11, LPL, SH3GLB1, DYNLT1, LDAH, DOLPP1, KPNA5, RIOX1, CBLN1, EVI2B, APC2, UQCC6, LYAR, PMS2, NUP98, TBC1D10A, SYBU, CARMIL3, ZNF69, PAQR6, DNAJB9, MRPS26, CUEDC1,
EBNA1BP2, ID1, AHDC1, PLAAT5, GNRH1, CHP2, GCNT2, BRK1, ZNF12, CFAP57, KAT14, STARD7, C19orf81, ZNF732, SEPTIN9, BAZ2A, TRAIP, IGFBP2, CDK17, PTOV1, ARHGEF35, ZC3H13, BAIAP2, SPATA6L, ZNF841,
CFAP97, ASAH2B, SLC41A3, SH2D5
